Gene list: CPC014 SKB 24H-l-6307-10.0
Species: Homo sapiens
Database: Enrichr library LINCS L1000 Chem Pert
Set type: genes differentially expressed after treatment with a drug or compound
Resource: https://clue.io/

Up-regulated or higher (76):
- DPYSL3 (dihydropyrimidinase like 3)
- NRL (neural retina leucine zipper)
- FN1 (fibronectin 1)
- TGM2 (transglutaminase 2)
- CTRL (chymotrypsin like)
- MAP2K2 (mitogen-activated protein kinase kinase 2)
- HTR3A (5-hydroxytryptamine receptor 3A)
- DNAJC6 (DnaJ heat shock protein family (Hsp40) member C6)
- EGFR (epidermal growth factor receptor)
- DCTN5 (dynactin subunit 5)
- NOC2L (NOC2 like nucleolar associated transcriptional repressor)
- ADRA2B (adrenoceptor alpha 2B)
- CDC25B (cell division cycle 25B)
- MEIS3P1 (Meis homeobox 3 pseudogene 1)
- AGO2 (argonaute RISC catalytic component 2)
- HUS1 (HUS1 checkpoint clamp component)
- ITGA2B (integrin subunit alpha 2b)
- ALDH3A2 (aldehyde dehydrogenase 3 family member A2)
- ATOSB (atos homolog B)
- CLCNKB (chloride voltage-gated channel Kb)
- NRXN2 (neurexin 2)
- OR7C1 (olfactory receptor family 7 subfamily C member 1)
- NCR3 (natural cytotoxicity triggering receptor 3)
- ARHGAP26 (Rho GTPase activating protein 26)
- SLC3A2 (solute carrier family 3 member 2)
- CEP104 (centrosomal protein 104)
- ERG28 (ergosterol biosynthesis 28 homolog)
- TGFB3 (transforming growth factor beta 3)
- RETSAT (retinol saturase)
- NBR1 (NBR1 autophagy cargo receptor)
- MBNL1 (muscleblind like splicing regulator 1)
- BAD (BCL2 associated agonist of cell death)
- CRISP3 (cysteine rich secretory protein 3)
- MTMR7 (myotubularin related protein 7)
- ADAMTS8 (ADAM metallopeptidase with thrombospondin type 1 motif 8)
- DPP3 (dipeptidyl peptidase 3)
- DIPK2B (divergent protein kinase domain 2B)
- ARHGEF7 (Rho guanine nucleotide exchange factor 7)
- APOA1 (apolipoprotein A1)
- TAF6 (TATA-box binding protein associated factor 6)
- FBXO24 (F-box protein 24)
- LAMP2 (lysosome associated membrane protein 2)
- LOC100170939
- CDK16 (cyclin dependent kinase 16)
- HSPG2 (heparan sulfate proteoglycan 2)
- SHTN1 (shootin 1)
- ZNF407 (zinc finger protein 407)
- NR0B1 (nuclear receptor subfamily 0 group B member 1)
- PAH (phenylalanine hydroxylase)
- YRDC (yrdC N6-threonylcarbamoyltransferase domain containing)
- IGKC (immunoglobulin kappa constant)
- ADD3 (adducin 3)
- C1orf54 (chromosome 1 open reading frame 54)
- COL4A3 (collagen type IV alpha 3 chain)
- DCAF11 (DDB1 and CUL4 associated factor 11)
- PIGF (phosphatidylinositol glycan anchor biosynthesis class F)
- CYP1A2 (cytochrome P450 family 1 subfamily A member 2)
- KERA (keratocan)
- CDC14A (cell division cycle 14A)
- ATP5PF (ATP synthase peripheral stalk subunit F6)
- DDB2 (damage specific DNA binding protein 2)
- FGA (fibrinogen alpha chain)
- CRK (CRK proto-oncogene, adaptor protein)
- TCP10L3 (t-complex 10 like 3 (pseudogene))
- PRKCI (protein kinase C iota)
- FAM234B (family with sequence similarity 234 member B)
- HCCS (holocytochrome c synthase)
- CNTNAP2 (contactin associated protein 2)
- PTGDR (prostaglandin D2 receptor)
- KRAS (KRas proto-oncogene, GTPase)
- CDK1 (cyclin dependent kinase 1)
- LAG3 (lymphocyte activating 3)
- CYP2D6 (cytochrome P450 family 2 subfamily D member 6 (gene/pseudogene))
- ADRA1A (adrenoceptor alpha 1A)
- RPL39L (ribosomal protein L39 like)
- ATG5 (autophagy related 5)

Down-regulated or lower (129):
- KLK2 (kallikrein related peptidase 2)
- ZNF586 (zinc finger protein 586)
- EML3 (EMAP like 3)
- CCDC25 (coiled-coil domain containing 25)
- CTTN (cortactin)
- REX1BD (required for excision 1-B domain containing)
- SHB (SH2 domain containing adaptor protein B)
- EEF1D (eukaryotic translation elongation factor 1 delta)
- ARL3 (ARF like GTPase 3)
- CCDC144A (coiled-coil domain containing 144A)
- MAP1LC3C (microtubule associated protein 1 light chain 3 gamma)
- ADRB2 (adrenoceptor beta 2)
- FAM153A (family with sequence similarity 153 member A)
- ERAL1 (Era like 12S mitochondrial rRNA chaperone 1)
- CEP85 (centrosomal protein 85)
- PPP1R3A (protein phosphatase 1 regulatory subunit 3A)
- ALAS1 (5'-aminolevulinate synthase 1)
- KLK10 (kallikrein related peptidase 10)
- CREB1 (cAMP responsive element binding protein 1)
- CEP43 (centrosomal protein 43)
- TUBB6 (tubulin beta 6 class V)
- DUSP22 (dual specificity phosphatase 22)
- CCR9 (C-C motif chemokine receptor 9)
- NPHS1 (NPHS1 adhesion molecule, nephrin)
- HDAC6 (histone deacetylase 6)
- MAGOHB (mago homolog B, exon junction complex subunit)
- DYRK1B (dual specificity tyrosine phosphorylation regulated kinase 1B)
- ABCA2 (ATP binding cassette subfamily A member 2)
- STK10 (serine/threonine kinase 10)
- CEACAM6 (CEA cell adhesion molecule 6)
- SLC25A4 (solute carrier family 25 member 4)
- CCL11 (C-C motif chemokine ligand 11)
- CALM1 (calmodulin 1)
- SPDL1 (spindle apparatus coiled-coil protein 1)
- ANKRA2 (ankyrin repeat family A member 2)
- CPNE6 (copine 6)
- AP3D1 (adaptor related protein complex 3 subunit delta 1)
- ARHGAP25 (Rho GTPase activating protein 25)
- NCKAP1 (NCK associated protein 1)
- CDHR1 (cadherin related family member 1)
- BID (BH3 interacting domain death agonist)
- GHRHR (growth hormone releasing hormone receptor)
- FGF5 (fibroblast growth factor 5)
- EIF3M (eukaryotic translation initiation factor 3 subunit M)
- CD47 (CD47 molecule)
- THAP11 (THAP domain containing 11)
- CIB2 (calcium and integrin binding family member 2)
- ERLIN1 (ER lipid raft associated 1)
- LILRB2 (leukocyte immunoglobulin like receptor B2)
- ASRGL1 (asparaginase and isoaspartyl peptidase 1)
- CTNND1 (catenin delta 1)
- KIAA0753 (KIAA0753)
- ATG4A (autophagy related 4A cysteine peptidase)
- BCR (BCR activator of RhoGEF and GTPase)
- DOCK2 (dedicator of cytokinesis 2)
- SNCA (synuclein alpha)
- IFT122 (intraflagellar transport 122)
- TLK1 (tousled like kinase 1)
- PIN1 (peptidylprolyl cis/trans isomerase, NIMA-interacting 1)
- PTGER3 (prostaglandin E receptor 3)
- ATXN3 (ataxin 3)
- CACNB1 (calcium voltage-gated channel auxiliary subunit beta 1)
- GGTLC1 (gamma-glutamyltransferase light chain 1)
- GPC1 (glypican 1)
- DHX29 (DExH-box helicase 29)
- RANBP2 (RAN binding protein 2)
- NPHS2 (NPHS2 stomatin family member, podocin)
- RBM6 (RNA binding motif protein 6)
- ADO (2-aminoethanethiol dioxygenase)
- GJA5 (gap junction protein alpha 5)
- KIR2DL2 (killer cell immunoglobulin like receptor, two Ig domains and long cytoplasmic tail 2)
- CHIC2 (cysteine rich hydrophobic domain 2)
- H4C4 (H4 clustered histone 4)
- EFHD1 (EF-hand domain family member D1)
- KIFBP (kinesin family binding protein)
- PPWD1 (peptidylprolyl isomerase domain and WD repeat containing 1)
- DYNC2LI1 (dynein cytoplasmic 2 light intermediate chain 1)
- CA4 (carbonic anhydrase 4)
- HSD17B11 (hydroxysteroid 17-beta dehydrogenase 11)
- BZW1 (basic leucine zipper and W2 domains 1)
- CDH6 (cadherin 6)
- GRN (granulin precursor)
- BHLHE40 (basic helix-loop-helix family member e40)
- ADAM17 (ADAM metallopeptidase domain 17)
- NUP98 (nucleoporin 98 and 96 precursor)
- COASY (Coenzyme A synthase)
- CDC45 (cell division cycle 45)
- GAPDH (glyceraldehyde-3-phosphate dehydrogenase)
- KIF5C (kinesin family member 5C)
- HAX1 (HCLS1 associated protein X-1)
- FRMPD4 (FERM and PDZ domain containing 4)
- ISG20 (interferon stimulated exonuclease gene 20)
- CHRNG (cholinergic receptor nicotinic gamma subunit)
- RRP8 (ribosomal RNA processing 8)
- PLK1 (polo like kinase 1)
- HHLA1 (HHLA1 neighbor of OC90)
- NUP133 (nucleoporin 133)
- NOAZFP (nucleolar atypical zinc finger)
- SLC5A6 (solute carrier family 5 member 6)
- KDM6A (lysine demethylase 6A)
- AMZ2 (archaelysin family metallopeptidase 2)
- CENPC (centromere protein C)
- CEP97 (centrosomal protein 97)
- FAM149B1 (family with sequence similarity 149 member B1)
- ASAP3 (ArfGAP with SH3 domain, ankyrin repeat and PH domain 3)
- CTBS (chitobiase)
- NUP62 (nucleoporin 62)
- CEACAM5 (CEA cell adhesion molecule 5)
- BCLAF1 (BCL2 associated transcription factor 1)
- ADH5 (alcohol dehydrogenase 5 (class III), chi polypeptide)
- ACYP2 (acylphosphatase 2)
- DECR2 (2,4-dienoyl-CoA reductase 2)
- FOXO4 (forkhead box O4)
- FIS1 (fission, mitochondrial 1)
- TESK1 (testis associated actin remodelling kinase 1)
- TCF3 (transcription factor 3)
- CD3E (CD3 epsilon subunit of T-cell receptor complex)
- ALDH7A1 (aldehyde dehydrogenase 7 family member A1)
- CYB561D2 (cytochrome b561 family member D2)
- ARHGAP15 (Rho GTPase activating protein 15)
- ANK1 (ankyrin 1)
- RBM15B (RNA binding motif protein 15B)
- BRD4 (bromodomain containing 4)
- CALML5 (calmodulin like 5)
- MAP9 (microtubule associated protein 9)
- ATG3 (autophagy related 3)
- CENPE (centromere protein E)
- ADK (adenosine kinase)
- ESRRA (estrogen related receptor alpha)
